# LJP006 HME1 3H-lapatinib-0.12

Organism: Homo sapiens
Source: Enrichr library LINCS L1000 Chem Pert
Set type: genes differentially expressed after treatment with a drug or compound
Resource: https://clue.io/

Up-regulated or higher (38):
PAPSS2, MAN1A1, LOC100505650, FABP4, AKR1C3, TES, TOX, TSPAN12, TRIM2, CD40, CLIC2, ELANE, DEPP1, GPM6A, DEFB1, TSC22D3, SCGB1D2, CXCL12, IGL, CST6, AOC1, TSC22D1, PCK1, KLF4, COL4A3,
PCNA, SLC3A1, FOLR1, CPE, CCL19, TLR4, CDKN1B, PPARG, IGFBP2, PLCB1, PDZK1, CALB1, FABP1

Down-regulated or lower (48):
- CXCL3 (C-X-C motif chemokine ligand 3)
- ITPR3 (inositol 1,4,5-trisphosphate receptor type 3)
- EIF5A (eukaryotic translation initiation factor 5A)
- CD44 (CD44 molecule (IN blood group))
- AREG (amphiregulin)
- SERPINB2 (serpin family B member 2)
- FLNA (filamin A)
- FBN2 (fibrillin 2)
- IER3 (immediate early response 3)
- CSRP1 (cysteine and glycine rich protein 1)
- DUSP4 (dual specificity phosphatase 4)
- TGFBR2 (transforming growth factor beta receptor 2)
- TBX3 (T-box transcription factor 3)
- GFPT2 (glutamine--fructose-6-phosphate transaminase 2)
- MMD (monocyte to macrophage differentiation associated)
- MARCKS (myristoylated alanine rich protein kinase C substrate)
- CCND1 (cyclin D1)
- IL1RN (interleukin 1 receptor antagonist)
- CXCL8 (C-X-C motif chemokine ligand 8)
- SNAP25 (synaptosome associated protein 25)
- TUBB2A (tubulin beta 2A class IIa)
- PLAUR (plasminogen activator, urokinase receptor)
- PRKCD (protein kinase C delta)
- STC1 (stanniocalcin 1)
- LAMC2 (laminin subunit gamma 2)
- F3 (coagulation factor III, tissue factor)
- MAFB (MAF bZIP transcription factor B)
- CD163 (CD163 molecule)
- IGHM (immunoglobulin heavy constant mu)
- PTX3 (pentraxin 3)
- RGS4 (regulator of G protein signaling 4)
- CHIC2 (cysteine rich hydrophobic domain 2)
- IL1B (interleukin 1 beta)
- CD24 (CD24 molecule)
- PHLDA1 (pleckstrin homology like domain family A member 1)
- DUSP6 (dual specificity phosphatase 6)
- DUSP5 (dual specificity phosphatase 5)
- SERPINB1 (serpin family B member 1)
- TM4SF1 (transmembrane 4 L six family member 1)
- CSNK1E (casein kinase 1 epsilon)
- ABHD2 (abhydrolase domain containing 2, acylglycerol lipase)
- ETV1 (ETS variant transcription factor 1)
- PI3 (peptidase inhibitor 3)
- PLAU (plasminogen activator, urokinase)
- LAPTM5 (lysosomal protein transmembrane 5)
- IGHD (immunoglobulin heavy constant delta)
- MAFF (MAF bZIP transcription factor F)
- PHLDA2 (pleckstrin homology like domain family A member 2)
